Gene list: BRD-K58607444
Species: Homo sapiens
Database: Harmonizome dataset LINCS L1000 CMAP Chemical Perturbation Consensus Signatures
Set type: small molecule perturbation
Association: gene-small molecule associations by differential expression of gene following small molecule perturbation
Measurement: gene expression by L1000 assay

Increased expression (196):
HSD3B2, ME2, PILRA, CHP2, ACSBG1, BEST2, SGPP1, KLK1, CHRNA5, SLC31A2, AGPAT5, GUCA2A, LRRC19, ACP1, CASP5, GUCA2B, TRA2A, AQP8, DNTT, ARHGEF10, PGM5, HMGB1, ISG15, SIRPB1, GRPEL1,
IDH3A, KBTBD11, SLC9A2, SIRPA, MS4A12, PAWR, NR5A2, PCBP3, CHST5, ATAD2, NHERF4, BRD7P3, H1-0, RNASEH1, SULT4A1, PKP2, GINS4, CPVL, DHRS2, CYP46A1, BTNL3, CNOT7, PDE8A, ARSF, NUDT11,
WDR76, SRSF1, IFFO1, AZIN1, CA6, SCAI, CA7, LINC01260, EXO1, INTS13, MST1, RIGI, OAT, MRPS11, VIP, CLDN15, CHD1, RFC2, SLC35D1, DUSP1, COX5A, WASF3, IREB2, RPP14, EFNB1,
CALML4, PTGDR2, TOM1L2, RASGRP2, FDX1, CSDC2, FABP6, USP4, OAS1, LAIR1, CHRNA3, ZNF207, CDH4, ABHD17B, IGSF1, TXNL4A, GPC5, ATOH1, ETFA, HSP90AA1, TNRC6B, CLCA1, CGB3, HHLA2, SLC25A37,
MACIR, KCNJ5, COQ2, ELOVL2, INSL5, XRCC4, ACBD4, AASS, UQCR11, FER, ZC3H15, NPAP1, R3HCC1L, TXLNG, GCG, POLR2J2, PLIN3, NDUFC1, MRPL36, RGS19, SULT1B1, ITPKA, ZNF711, TUBBP5, SDHAF3,
SEC61B, CTSS, LILRB1, DOK3, SERPINI2, CHRNA6, TAF4B, MTF2, CDC6, GNAQ, RABEPK, CCNC, PCDH9, CASZ1, ZG16, TRAM1, EIF5A, ARRB2, RC3H2, TACR2, KRT20, DLD, TMA7, RMND5A, SRSF10,
FA2H, RNFT1, GRK2, PIAS1, MUC2, GAB1, TUBAL3, ZBTB35, PMS2P3, CDKN2A, ATP5F1C, SNRPN, OPRL1, PRIM2, GIPC2, NXPE4, RPE, IVD, COQ8B, EML4, LST1, MSI1, KRT2, CWH43, CBX4,
MINDY2, PTCD3, GNMT, ADISSP, CYCS, ADAM10, TMED3, TIGAR, IFI27, MPHOSPH8, ITGA7, PDSS1, PFKFB2, NDUFB6, GPLD1, IFI44L, NEUROD6, ALDH1B1, CAB39L, NEIL3, RAD54B

Decreased expression (188):
TIMP1, ERCC5, CRTAP, BCKDHA, TCEA2, STAT6, PRAF2, SPAG7, SOCS3, KAT5, TFPI, TOPBP1, GPKOW, ZNF318, RRP8, MAP3K6, SNRNP35, CXCL2, ARAF, NNMT, MUC1, DCPS, COX7A1, RCAN2, MAP3K4,
CFB, C1GALT1, LEPR, PLA1A, SPATA20, WDR13, VAMP4, IGFBP6, AIM2, ZNF282, NISCH, LGALS8, RBM10, DNTTIP2, TCEAL4, VOPP1, RND3, PHF8, SIX2, RAE1, GTF2E2, MYO6, S100A13, TPP1, MLPH,
VPS52, PMF1, HMGCL, ZNF329, PRKAB1, SQSTM1, UBE2L6, PARL, GBP2, RSAD1, APEX2, KAT7, CCL19, GNPDA1, CUL7, ZPR1, TNFRSF1B, HARS2, HOXB2, KLHDC2, RAB1B, GPR17, SERPINB6, TCF25, WDR45,
MDK, ST7, RABGGTA, PLAAT1, GABRG3, NYNRIN, SCAMP3, ELF3, PTHLH, FTH1, ACAN, SSRP1, TNIP2, TSC2, RAB13, DCTN5, FYN, METTL18, SERPINB1, FIBP, DPP3, MACROD1, TENT4A, AMOTL2, C1R,
TPST1, FLOT1, PTPN2, DNALI1, EDC4, PDS5A, ARHGEF2, PIR, FGD1, EXOC7, NAA11, EXOC3, ZNF672, CHERP, E2F3, TFF3, NSD1, TSC22D1, SVEP1, WWP2, MAP3K5, CTSL, STAT4, LAPTM4B, DPF2,
HSD17B3, CD226, ACVR1, PCOLCE, LRP4, TBC1D5, PRSS21, PCGF2, PEX19, DCAF8, CD248, TTLL1, SF3B2, FUZ, ARL2, PPIE, PI4KB, PTGFR, CCL4, TMEM222, MAGED2, ATP6V0E1, CYP1B1, NLGN1, KAZALD1,
CYTIP, PFDN5, PPP1R8, PSMB4, FZD10, TRMT5, ETFB, ABCF1, VPS4A, TMEM39B, PHC2, AGTR1, PHOX2A, STX6, SSX1, NAB1, SERINC3, CLEC3B, QPRT, FBLN1, ESYT1, DDX6, GRIK2, SMPD1, DDX43,
LCN2, BRD9, ADAMTS2, MAGI2, DHRS1, GOLGA3, AP1M2, GALNT7, SYT17, PARVB, CP, PRR14L, CCL21
